# thiamphenicol-7274

Organism: Homo sapiens
Source: Harmonizome dataset CMAP Signatures of Differentially Expressed Genes for Small Molecules
Set type: small molecule perturbation
Association: gene-small molecule associations by differential expression of gene following small molecule perturbation
Measurement: gene expression by microarray

Increased expression (97):
- HOXC10 (homeobox C10)
- PIDD1 (p53-induced death domain protein 1)
- SS18 (SS18 subunit of BAF chromatin remodeling complex)
- ZNF224 (zinc finger protein 224)
- H2BC11 (H2B clustered histone 11)
- ATP6V0A2 (ATPase H+ transporting V0 subunit a2)
- ANOS1 (anosmin 1)
- SIGLEC6 (sialic acid binding Ig like lectin 6)
- SHISAL1 (shisa like 1)
- GPR17 (G protein-coupled receptor 17)
- MBTD1 (mbt domain containing 1)
- CBX7 (chromobox 7)
- SLC25A16 (solute carrier family 25 member 16)
- PCNX2 (pecanex 2)
- SOX4 (SRY-box transcription factor 4)
- NRXN3 (neurexin 3)
- FYB1 (FYN binding protein 1)
- IFI6 (interferon alpha inducible protein 6)
- ZNF165 (zinc finger protein 165)
- ZBTB22 (zinc finger and BTB domain containing 22)
- SH3BP2 (SH3 domain binding protein 2)
- ARHGDIA (Rho GDP dissociation inhibitor alpha)
- CDK3 (cyclin dependent kinase 3)
- ARL15 (ARF like GTPase 15)
- TBC1D4 (TBC1 domain family member 4)
- PCOLCE (procollagen C-endopeptidase enhancer)
- ETAA1 (ETAA1 activator of ATR kinase)
- BICRA (BRD4 interacting chromatin remodeling complex associated protein)
- ARHGEF10L (Rho guanine nucleotide exchange factor 10 like)
- KLF4 (KLF transcription factor 4)
- SKI (SKI proto-oncogene)
- C3orf52 (chromosome 3 open reading frame 52)
- PICALM (phosphatidylinositol binding clathrin assembly protein)
- PLIN2 (perilipin 2)
- COL7A1 (collagen type VII alpha 1 chain)
- TAFAZZIN (tafazzin, phospholipid-lysophospholipid transacylase)
- RUSC2 (RUN and SH3 domain containing 2)
- SIX1 (SIX homeobox 1)
- TDRD3 (tudor domain containing 3)
- PTEN (phosphatase and tensin homolog)
- MAPK12 (mitogen-activated protein kinase 12)
- FBXL5 (F-box and leucine rich repeat protein 5)
- CLCN4 (Cl-/H+ antiporter 4)
- TUT1 (terminal uridylyl transferase 1, U6 snRNA-specific)
- RELB (RELB proto-oncogene, NF-kB subunit)
- OSBPL10 (oxysterol binding protein like 10)
- PI4K2A (phosphatidylinositol 4-kinase type 2 alpha)
- FUT6 (fucosyltransferase 6)
- CLUHP3 (CLUH pseudogene 3)
- ASB13 (ankyrin repeat and SOCS box containing 13)
- PDE11A (phosphodiesterase 11A)
- MDFIC (MyoD family inhibitor domain containing)
- SLC12A9 (solute carrier family 12 member 9)
- PLEKHO1 (pleckstrin homology domain containing O1)
- DIPK1A (divergent protein kinase domain 1A)
- ZC3H7B (zinc finger CCCH-type containing 7B)
- PLXNC1 (plexin C1)
- BAZ1B (bromodomain adjacent to zinc finger domain 1B)
- FBN2 (fibrillin 2)
- TIMM50 (translocase of inner mitochondrial membrane 50)
- SCN1B (sodium voltage-gated channel beta subunit 1)
- TNFRSF25 (TNF receptor superfamily member 25)
- SLC35F6 (solute carrier family 35 member F6)
- KAT6A (lysine acetyltransferase 6A)
- ZNF137P (zinc finger protein 137, pseudogene)
- CEP112 (centrosomal protein 112)
- RBM34 (RNA binding motif protein 34)
- BBS7 (Bardet-Biedl syndrome 7)
- TRPV1 (transient receptor potential cation channel subfamily V member 1)
- ZNF84 (zinc finger protein 84)
- KCNAB1 (potassium voltage-gated channel subfamily A regulatory beta subunit 1)
- ADAM8 (ADAM metallopeptidase domain 8)
- ZNF358 (zinc finger protein 358)
- SLC7A11 (solute carrier family 7 member 11)
- WWC1 (WW and C2 domain containing 1)
- SCG2 (secretogranin II)
- IRF6 (interferon regulatory factor 6)
- FKBP8 (FKBP prolyl isomerase 8)
- ARHGAP10 (Rho GTPase activating protein 10)
- INO80B (INO80 complex subunit B)
- TXNRD3 (thioredoxin reductase 3)
- NELFA (negative elongation factor complex member A)
- IL17RA (interleukin 17 receptor A)
- FXR2 (FMR1 autosomal homolog 2)
- GSK3A (glycogen synthase kinase 3 alpha)
- GMEB2 (glucocorticoid modulatory element binding protein 2)
- DLX4 (distal-less homeobox 4)
- OGDHL (oxoglutarate dehydrogenase L)
- PPARA (peroxisome proliferator activated receptor alpha)
- TXNRD2 (thioredoxin reductase 2)
- RHOQ (ras homolog family member Q)
- TSFM (Ts translation elongation factor, mitochondrial)
- PLCD1 (phospholipase C delta 1)
- NLK (nemo like kinase)
- ZNF473 (zinc finger protein 473)
- MTA2 (metastasis associated 1 family member 2)
- DDX6 (DEAD-box helicase 6)

Decreased expression (99):
GPR39, ASH1L, ZNF415, PHC1, USP27X, TINF2, TUBA3C, TIGD6, EPHA4, METTL25B, KLHL36, CHML, GLTP, SETD6, PC, HDHD3, TMEM209, FSTL3, GNB1L, ASB7, PRICKLE3, GPRASP3, OR7E156P, IFIT2, ME3,
GTF2I, BIK, HLX, NALF1, CLSPN, SLC25A28, ACYP2, FXN, ODF2, SAMD9, BDNF, MTRF1, NCS1, DNMBP, PPL, MATCAP2, CRYBB2P1, SNAPC2, ZNF862, MFSD12, ORC1, CDC42EP1, TMEM121, FBXL2, KRT6A,
ATAD3A, PIGL, KRT4, PACS1, PTK6, LPAR4, MANEA, TAB1, GJC1, RPP25, ZNF112, SSNA1, ANKFY1, KIF22, ANXA10, ZBTB39, ERF, SLC29A2, DCAF13, TPRA1, CAPN15, SDC3, MMP1, FAM53B, GUF1,
HSD17B2, KATNBL1, DNAJC3, BCL9, GAB2, RBM15B, VEGFB, ANKRD13C-DT, BCORL1, PEX26, IL7R, TGFBI, CCNA1, NHEJ1, MCMBP, ELP6, CCDC88C, C6orf47, MTERF1, LIMS2, DLEU2, SLC17A5, CCNO, GTF3C5
